# MS (Multiple Sclerosis) C0026769 human GSE10064 sample 377

Organism: Homo sapiens
Source: Enrichr library Disease Perturbations from GEO
Set type: genes differentially expressed in disease samples or models against controls
Resource: http://www.ncbi.nlm.nih.gov/geo/

Up-regulated or higher (264):
ACTG1, AGK, AICDA, ALDH9A1, ANKRD33B, ANXA11, ANXA4, AP2S1, ARF1, ARHGAP9, ARHGDIA, ARL6IP4, ARPC2, ARPC5, ATP2A3, ATP6V0B, ATP6V1B1, ATP6V1E1, B2M, BIRC5, BTG1, C11orf16, CACNG6, CACYBP, CAP1,
CAPZA1, CAPZB, CAST, CCDC81, CCL17, CCR6, CD48, CD53, CD70, CD79B, CLEC2D, CLECL1, CNOT11, CORO1A, COX17, COX6B1, COX7B, CPNE5, CSE1L, CSN3, CT45A1, CTDSP1, CXCL10, CXCR4, CYB5R3,
CYC1, CYSLTR2, CYSTM1, DBI, DDT, DEFB118, DPY30, DUSP4, DYNLL1, DYNLT1, EAF2, EIF3E, EIF3G, ELOC, EMP3, ENO1, EPB41L2, ESAM, ESRP2, FAM162A, FEN1, FLNA, GAPDH, GARS1, GAS5,
GDI2, GHRHR, GPX1, GSTP1, GUK1, H2AC18, H2AZ1, H2BC11, H2BC12, H3-3B, H4C3, H4C4, HAAO, HCFC1R1, HDGF, HERC2, HERC5, HLA-C, HLA-DOB, HLA-G, HLA-J, HMGB2, HMGN5, HNRNPC, HNRNPD,
HOXA11, HSBP1, HSPE1, IER3, IFI30, IFI44, IFI44L, IFIT3, IFITM1, IFITM2, IGHM, IGLL1, IL32, IMMT, INAVA, IRF5, ISG20, ITGB2, ITM2A, ITM2B, ITPK1, JCHAIN, KANK2, KLF3-AS1, KYNU,
LAPTM5, LAX1, LDHA, LGALS3, LGALS3BP, LITAF, LOC100127972, LOC100132077, LOC100505942, LOC101927571, LOC101929217, LOC149950, LOC151484, LOC399491, LPXN, LRP10, LY6E, MATR3, MKNK2, MMP7, MPC2, MPLKIP, MRPL13, MT1X, MTDH,
MX1, NAT10, NCF4, NDUFA12, NDUFB11, NDUFB4, NFYC, NLRC5, NOP53, NRG1-IT1, NT5DC1, OASL, OFD1, OR9I1, PABPN1, PARP1, PAX8-AS1, PCBP1, PEBP1, PFN1, PGAM1P5, PGK1, PKM, PLAAT2, PLEKHO1,
PPM1K, PPP1CA, PPP2R1A, PRIMA1, PSMA2, PSMA4, PSMA5, PSMA6, PSMB6, PSMB8, PSMB9, PSMC4, PSMG2, PTPRCAP, PTTG1, PUDP, PUM1, PYCARD, RAD51AP1, RASAL3, RASGRP1, RCBTB2, RGS1, RIDA, RNASE10,
RNASET2, RNF149, RNGTT, RPL13, RPL19, RPL21, RPLP1, RPN2, RPS10, RPS11, RPS13, S100A4, S100A6, SAMD9L, SARAF, SASS6, SAT1, SDHA, SEC61G, SEPTIN6, SEPTIN9, SERPINB1, SLC2A5, SNHG5, SNRNP200,
SNRPB, SNRPD3, SNU13, SPAG5, SPCS2, SPTAN1, SRP72, SRSF5, SSR3, SSR4, STAT1, SUN2, SURF1, SUSD3, TCL1A, TCP1, TK1, TMA7, TMC7, TMEM201, TNFAIP8, TNFRSF13B, TPI1, TPT1, TRIM28,
TSIX, TSPO, TUBA1C, UBA1, UBD, UBE2N, UBE2S, USPL1, VIM, VPREB3, WFDC2, XBP1, XCL2, YWHAQ

Down-regulated or lower (336):
ABI3, ACAT2, ACTB, ADAM8, ADAR, ADCK2, AKR1A1, ALDOAP2, ALDOC, ALOX5AP, ALPK2, AMPD3, APOH, ARF4, ARHGAP23, ARHGEF16, ASIC4, ATG10, ATP5F1D, ATP5F1E, ATP5MC3, ATP5ME, ATP5MF, ATP5MGL, ATP5PB,
ATXN7L3B, BBLN, BID, BRICD5, BTF3P9, BUD31, C11orf24, C1orf56, C2orf81, C5orf58, CAVIN1, CCL22, CCL3, CCL4L1, CCNI, CCT2, CCT7, CD44, CD83, CDC37, CDKN1A, CDRT4, CFAP144P1, CFL1, CHCHD10,
CHCHD2, CHI3L2, CIRBP, CKLF, CLIC1, CLMB, COL4A4, COMMD1, COMMD6, COX4I1, COX5A, COX5B, COX7C, CR2, CTSC, CTSH, CYB5R2, CYP1B1, DAD1, DDX3Y, DERL2, DHCR24, DHCR7, DLX6-AS1, DNMT3L,
DSTN, DYNLRB1, ECH1, ECHS1, EDARADD, EEF1B2, EEF1E1, EEF1G, EEF2, EFCAB6, EFHD2, EIF1, EIF1AY, EIF2S2, EIF3F, EIF3H, EIF3K, EIF3L, EIF3M, EIF4B, EIF5B, ELK1, ERP44, FABP5, FAM186A,
FAM241B, FBL, FBXL17, FDPS, FDXR, FYN, GADD45B, GCSAM, GLRX, GLT1D1, GPR160, GPR183, GRIP2, GTF3A, GTSF1, GYPC, HDGFL1, HELLS, HLA-DMB, HLA-DPA1, HLA-DQA1, HLA-DQB1, HLA-DRA, HLA-DRB5, HMX2,
HSPA8, HSPB1, HYPK, IKZF5, IL17RE, ILF2, IMPDH2, INSC, ITPA, JTB, KIAA1958, KIF1A, KLHL40, KLK15, LAMP3, LAMP5, LHCGR, LHFPL5, LINC00326, LINC00887, LMF1-AS1, LMOD1, LOC101927157, LOC102724201, LOC143188,
LOC285191, LOC401317, LOC440600, LOC648691, LOC727799, LPCAT4, LRRC8E, LY86, MAL, MAMDC2, MDH1, MGC12488, MIF, MIS18BP1, MRPL14, MRPL45, MRPL51, MRPS21, MRPS25, MRPS28, MTHFD2, MYC, MYLIP, MZB1, NACA,
NAPSB, NCKAP5L, NDUFA1, NDUFB2, NIPSNAP1, NLRP7, NME1, NME2, NOVA1, NPM1, NSMCE1, NUDCD2, OR4D2, OSTCP1, OXLD1, PARK7, PARP14, PCAT7, PCID2, PCLAF, PCTP, PDLIM1, PHB2, PIGS, PLK1,
PLTP, PPA2, PPIA, PPIB, PPIL3, PPP1CC, PPP1R14B, PRB3, PRDX5, PRKAB1, PRKCB, PRKCH, PRR13, PSD3, PSMB2, PSMB3, PSPH, RABAC1, RAD17, RBM3, RMI2, RNF187, ROBO1, ROMO1, RPL12,
RPL14, RPL15, RPL17, RPL18, RPL18A, RPL22, RPL23A, RPL26, RPL27, RPL28, RPL29, RPL3, RPL31P11, RPL32, RPL34, RPL35, RPL35A, RPL36, RPL36A, RPL36AL, RPL37A, RPL4, RPL41, RPL5, RPL6,
RPL7, RPL7A, RPLP2, RPP21, RPS12, RPS14, RPS15, RPS19, RPS24, RPS25, RPS27, RPS27A, RPS2P32, RPS3, RPS4Y1, RPS7, RPS9, RPSAP15, RSL24D1, SARNP, SEC11C, SEC61B, SELENOO, SEPTIN2, SERP1,
SF3B5, SLC38A3, SLC4A5, SMCO4, SMIM26, SMIM45, SMN2, SNIP1, SNRPD1, SNRPD2, SNRPF, SPATC1L, SPCS1, SRM, SRSF9, SSBP4, STAT6, STOML2, SUB1, TACR1, TAFA1, TAX1BP1, TBC1D25, TBCA, TBXT,
TCF25, TCF7, TENM4, TESC, TFF2, TIMM8B, TIMP1, TM4SF19, TMEM123, TMEM97, TNFRSF17, TOMM7, TPTE, TRAPPC1, TRAPPC6A, TRIP10, TSEN54, TUBA1A, TUBB2A, TUBB2B, TXNDC5, TXNL1, TXNL4A, UBE2V1, UQCC2,
UQCRHL, UQCRQ, USE1, USP48, UVRAG, WDR41, YBX1, ZFP36, ZFP36L1, ZNF444, ZNF622

Study: GSE10064
